Organism: Homo sapiens
Source: Harmonizome dataset Tahoe Therapeutics Tahoe 100M Perturbation Atlas
Set type: drug perturbation
Association: gene-drug perturbation associations by differential expression of gene following drug perturbation
Measurement: gene expression by RNA-seq

Increased expression (100):
AKAP12, ERRFI1, GRAMD1B, IMMP2L, ITPR2, SLC2A3, TAS2R14, THSD4, EIF4G3, PDE4D, MDGA2, ZNF638, AGAP1, GBE1, EXOC4, IGF1R, TANC2, PRKCE, AFF3, PDE10A, ZFAND3, SEMA3C, RIMS2, TPM3, HMGA2,
ELL2, MCL1, ATP11A, SMYD3, FMNL2, MTHFD1L, PRELID2, MACF1, ASAP1, YAP1, NF1, CSGALNACT1, DST, RERE, HERC4, ERO1A, ERC1, WWOX, WDR70, HIVEP2, RICTOR, VPS13B, ZBTB20, SUPT3H, AHNAK,
EXOC6B, TBC1D5, PDLIM5, RAD51B, TRIO, PITPNC1, PRKDC, USP34, RABGAP1L, TXNRD1, RBM39, NABP1, PTK2, ANKRD36, WNK1, DNAH14, KPNA4, OSMR, PPP6R3, PYGL, ANO6, PHF3, CCDC91, SENP6, MED13L,
DOCK5, PTPRN2, VMP1, DOCK1, SLC4A7, AKT3, DSPP, JMJD1C, AEBP2, LRPPRC, HSPA8, HNRNPU, UBR5, MYH9, BICD1, EIF2AK2, JAK1, EHBP1, PATJ, MBD5, SPTBN1, PRH1, FNDC3B, CAPRIN2, UBAP2L

Decreased expression (100):
- GAPDH (glyceraldehyde-3-phosphate dehydrogenase)
- TMSB10 (thymosin beta 10)
- PTMA (prothymosin alpha)
- VIM (vimentin)
- TPI1 (triosephosphate isomerase 1)
- RPS3 (ribosomal protein S3)
- RPL23 (ribosomal protein L23)
- RPS8 (ribosomal protein S8)
- RPL37 (ribosomal protein L37)
- RPL35A (ribosomal protein L35a)
- RPLP1 (ribosomal protein lateral stalk subunit P1)
- TFPI2 (tissue factor pathway inhibitor 2)
- PFN1 (profilin 1)
- RPS21 (ribosomal protein S21)
- RPL12 (ribosomal protein L12)
- MT2A (metallothionein 2A)
- RPS12 (ribosomal protein S12)
- RPS19 (ribosomal protein S19)
- RPL37A (ribosomal protein L37a)
- HSPA5 (heat shock protein family A (Hsp70) member 5)
- ACTG1 (actin gamma 1)
- HSP90AA1 (heat shock protein 90 alpha family class A member 1)
- RPL26 (ribosomal protein L26)
- FTL (ferritin light chain)
- MYL12B (myosin light chain 12B)
- RPS27 (ribosomal protein S27)
- RPS4X (ribosomal protein S4 X-linked)
- RPL32 (ribosomal protein L32)
- RPLP0 (ribosomal protein lateral stalk subunit P0)
- RPL36 (ribosomal protein L36)
- EGR1 (early growth response 1)
- TPT1 (tumor protein, translationally-controlled 1)
- RPL8 (ribosomal protein L8)
- EIF4A1 (eukaryotic translation initiation factor 4A1)
- PABPC1 (poly(A) binding protein cytoplasmic 1)
- RPL19 (ribosomal protein L19)
- CSDE1 (cold shock domain containing E1)
- RPS29 (ribosomal protein S29)
- HSP90AB1 (heat shock protein 90 alpha family class B member 1)
- RPLP2 (ribosomal protein lateral stalk subunit P2)
- RPS15 (ribosomal protein S15)
- NAP1L1 (nucleosome assembly protein 1 like 1)
- EIF1 (eukaryotic translation initiation factor 1)
- RPL11 (ribosomal protein L11)
- NUCKS1 (nuclear casein kinase and cyclin dependent kinase substrate 1)
- EEF2 (eukaryotic translation elongation factor 2)
- RPL34 (ribosomal protein L34)
- LOC102724023 (glutamine amidotransferase class 1 domain containing 3B)
- RPL31 (ribosomal protein L31)
- HLA-B (major histocompatibility complex, class I, B)
- RPS6 (ribosomal protein S6)
- RPL5 (ribosomal protein L5)
- RACK1 (receptor for activated C kinase 1)
- EIF5B (eukaryotic translation initiation factor 5B)
- RPS14 (ribosomal protein S14)
- RPS17 (ribosomal protein S17)
- RPS27A (ribosomal protein S27a)
- ATP5F1E (ATP synthase F1 subunit epsilon)
- RPS10 (ribosomal protein S10)
- RPL9 (ribosomal protein L9)
- GSTP1 (glutathione S-transferase pi 1)
- LDHB (lactate dehydrogenase B)
- UBC (ubiquitin C)
- NACA (nascent polypeptide associated complex subunit alpha)
- PSMA7 (proteasome 20S subunit alpha 7)
- HMGA1 (high mobility group AT-hook 1)
- RPL28 (ribosomal protein L28)
- RPL18 (ribosomal protein L18)
- RPL35 (ribosomal protein L35)
- H3-3B (H3.3 histone B)
- IFI6 (interferon alpha inducible protein 6)
- YWHAB (tyrosine 3-monooxygenase/tryptophan 5-monooxygenase activation protein beta)
- OAZ1 (ornithine decarboxylase antizyme 1)
- KRT18 (keratin 18)
- RPS24 (ribosomal protein S24)
- S100A11 (S100 calcium binding protein A11)
- TUBA1B (tubulin alpha 1b)
- NPM1 (nucleophosmin 1)
- CBX3 (chromobox 3)
- B2M (beta-2-microglobulin)
- RPS23 (ribosomal protein S23)
- RPS13 (ribosomal protein S13)
- RPL36A (ribosomal protein L36a)
- RPL17-C18orf32 (RPL17-C18orf32 readthrough)
- KPNB1 (karyopherin subunit beta 1)
- TPM2 (tropomyosin 2)
- TOP2A (DNA topoisomerase II alpha)
- GPX4 (glutathione peroxidase 4)
- RPS25 (ribosomal protein S25)
- TAGLN2 (transgelin 2)
- AHCYL1 (adenosylhomocysteinase like 1)
- CCT4 (chaperonin containing TCP1 subunit 4)
- TAX1BP1 (Tax1 binding protein 1)
- S100A6 (S100 calcium binding protein A6)
- PTPRF (protein tyrosine phosphatase receptor type F)
- RPL30 (ribosomal protein L30)
- TMBIM6 (transmembrane BAX inhibitor motif containing 6)
- PA2G4 (proliferation-associated 2G4)
- ZFP36L1 (ZFP36 like 1 zinc finger CCCH-type)
- RPL13A (ribosomal protein L13a)

Gene set: Berberine (chloride hydrate)_NCI-H23
Berberine (chloride hydrate) perturbation in NCI-H23 cell line (Tahoe Therapeutics)
